# BC-80-FK74_10uM

Organism: Homo sapiens
Source: Harmonizome dataset NIBR DRUG-seq U2OS MoA Box Gene Expression Profiles
Set type: drug perturbation
Association: gene-drug perturbation associations by differential expression of gene following drug perturbation
Measurement: gene expression by RNA-seq

Dose=10uM, Cyclopropylmethyl-[7-(5,7-dimethyl-benzo[1,2,5]thiadiazol-4-yl)-2,5,6-trimethyl-7H-pyrrolo[2,3-d]pyrimidin-4-yl]-propyl-amine, CRF1 Antagonists targeting CRHR1 (Novartis, 9845805)

Increased expression (137):
- KISS1 (KiSS-1 metastasis suppressor)
- TIMP1 (TIMP metallopeptidase inhibitor 1)
- ATP6V0B (ATPase H+ transporting V0 subunit b)
- MT2A (metallothionein 2A)
- TGM2 (transglutaminase 2)
- HMGA1 (high mobility group AT-hook 1)
- RPS3 (ribosomal protein S3)
- MMP9 (matrix metallopeptidase 9)
- RPL18 (ribosomal protein L18)
- RPS5 (ribosomal protein S5)
- RPL35 (ribosomal protein L35)
- RPLP2 (ribosomal protein lateral stalk subunit P2)
- ITGB5 (integrin subunit beta 5)
- CD63 (CD63 molecule)
- SSR4 (signal sequence receptor subunit 4)
- GUK1 (guanylate kinase 1)
- FAU (FAU ubiquitin like and ribosomal protein S30 fusion)
- HDAC5 (histone deacetylase 5)
- RPLP1 (ribosomal protein lateral stalk subunit P1)
- RPS10 (ribosomal protein S10)
- SLC3A2 (solute carrier family 3 member 2)
- ARPC1B (actin related protein 2/3 complex subunit 1B)
- CD59 (CD59 molecule (CD59 blood group))
- SAA2 (serum amyloid A2)
- PHB2 (prohibitin 2)
- ID3 (inhibitor of DNA binding 3)
- SCG5 (secretogranin V)
- RPL36 (ribosomal protein L36)
- TSTD1 (thiosulfate sulfurtransferase like domain containing 1)
- RPS15 (ribosomal protein S15)
- BEX2 (brain expressed X-linked 2)
- C12orf57 (chromosome 12 open reading frame 57)
- IFITM3 (interferon induced transmembrane protein 3)
- VGF (VGF nerve growth factor inducible)
- LSM7 (LSM7 homolog, U6 small nuclear RNA and mRNA degradation associated)
- C19orf33 (chromosome 19 open reading frame 33)
- RPL28 (ribosomal protein L28)
- EIF4EBP1 (eukaryotic translation initiation factor 4E binding protein 1)
- RPS21 (ribosomal protein S21)
- MFSD2B (MFSD2 lysolipid transporter B, sphingolipid)
- LGALS1 (galectin 1)
- RPL27A (ribosomal protein L27a)
- LINC02762 (long independently transcribed non-coding RNA 2762)
- MYL2 (myosin light chain 2)
- NNMT (nicotinamide N-methyltransferase)
- HRNR (hornerin)
- PLCB3 (phospholipase C beta 3)
- ABHD14A-ACY1 (ABHD14A-ACY1 readthrough)
- RPL19 (ribosomal protein L19)
- MFGE8 (milk fat globule EGF and factor V/VIII domain containing)
- RPS28 (ribosomal protein S28)
- SYTL3 (synaptotagmin like 3)
- NPC2 (NPC intracellular cholesterol transporter 2)
- ITPA (inosine triphosphatase)
- MRPL13 (mitochondrial ribosomal protein L13)
- PLAUR (plasminogen activator, urokinase receptor)
- RPS9 (ribosomal protein S9)
- RPS19 (ribosomal protein S19)
- CTSB (cathepsin B)
- RPL38 (ribosomal protein L38)
- TMEM205 (transmembrane protein 205)
- RPL13A (ribosomal protein L13a)
- FN1 (fibronectin 1)
- RPS18 (ribosomal protein S18)
- RHOC (ras homolog family member C)
- RPL18A (ribosomal protein L18a)
- TNFRSF12A (TNF receptor superfamily member 12A)
- ETNK2 (ethanolamine kinase 2)
- PLXNA2 (plexin A2)
- GSTO1 (glutathione S-transferase omega 1)
- PHPT1 (phosphohistidine phosphatase 1)
- SPHK1 (sphingosine kinase 1)
- A2M (alpha-2-macroglobulin)
- RPS13 (ribosomal protein S13)
- ITGA3 (integrin subunit alpha 3)
- MVP (major vault protein)
- RPS16 (ribosomal protein S16)
- ROMO1 (reactive oxygen species modulator 1)
- MICOS13 (mitochondrial contact site and cristae organizing system subunit 13)
- UQCRQ (ubiquinol-cytochrome c reductase complex III subunit VII)
- DDX41 (DEAD-box helicase 41)
- RPL27 (ribosomal protein L27)
- RPS17 (ribosomal protein S17)
- PSMG3 (proteasome assembly chaperone 3)
- RPS27 (ribosomal protein S27)
- UBA52 (ubiquitin A-52 residue ribosomal protein fusion product 1)
- MCM4 (minichromosome maintenance complex component 4)
- RPL37 (ribosomal protein L37)
- TIMM17B (translocase of inner mitochondrial membrane 17B)
- UBC (ubiquitin C)
- RUVBL2 (RuvB like AAA ATPase 2)
- TRIB3 (tribbles pseudokinase 3)
- TMEM208 (transmembrane protein 208)
- COX6B1 (cytochrome c oxidase subunit 6B1)
- COX8A (cytochrome c oxidase subunit 8A)
- RHOG (ras homolog family member G)
- RPS29 (ribosomal protein S29)
- DPM3 (dolichyl-phosphate mannosyltransferase subunit 3, regulatory)
- RPL15 (ribosomal protein L15)
- SSR3 (signal sequence receptor subunit 3)
- ZNRD2 (zinc ribbon domain containing 2)
- UQCR11 (ubiquinol-cytochrome c reductase, complex III subunit XI)
- RPL31 (ribosomal protein L31)
- SNRPD2 (small nuclear ribonucleoprotein D2 polypeptide)
- RPL10A (ribosomal protein L10a)
- ZNHIT1 (zinc finger HIT-type containing 1)
- GPAA1 (glycosylphosphatidylinositol anchor attachment 1)
- HSPB3 (heat shock protein family B (small) member 3)
- RACK1 (receptor for activated C kinase 1)
- CCDC85B (coiled-coil domain containing 85B)
- DMAC1 (distal membrane arm assembly component 1)
- PLPP2 (phospholipid phosphatase 2)
- COX5B (cytochrome c oxidase subunit 5B)
- FES (FES proto-oncogene, tyrosine kinase)
- BLOC1S1 (biogenesis of lysosomal organelles complex 1 subunit 1)
- MFAP5 (microfibril associated protein 5)
- NME3 (NME/NM23 nucleoside diphosphate kinase 3)
- OXA1L (OXA1L mitochondrial inner membrane insertase)
- SCAND1 (SCAN domain containing 1)
- NDUFA11 (NADH:ubiquinone oxidoreductase subunit A11)
- ETV4 (ETS variant transcription factor 4)
- SELENOM (selenoprotein M)
- CATSPER1 (cation channel sperm associated 1)
- UPP1 (uridine phosphorylase 1)
- IFITM2 (interferon induced transmembrane protein 2)
- RPL37A (ribosomal protein L37a)
- PSMB3 (proteasome 20S subunit beta 3)
- DNPH1 (2'-deoxynucleoside 5'-phosphate N-hydrolase 1)
- WDR54 (WD repeat domain 54)
- AIG1 (androgen induced 1)
- HDAC9 (histone deacetylase 9)
- ATP5MC1 (ATP synthase membrane subunit c locus 1)
- RPL34 (ribosomal protein L34)
- FXYD5 (FXYD domain containing ion transport regulator 5)
- NDUFS7 (NADH:ubiquinone oxidoreductase core subunit S7)
- UBL5 (ubiquitin like 5)
- ETV5 (ETS variant transcription factor 5)

Decreased expression (91):
TPM1 TMSB4X KRT75 S100A10 NPPB PDLIM1 GLS2 TAGLN SCD PFDN1 FSCN1 KRT17 CPA4 SOX4 ADGRG1 COL1A1 EDN2 CALB2 FOLR2 FHL2 ARL4D TUBB2A CNN3 GLIPR2 KRT80
SPARC MARCKSL1 POTEF FSTL1 YBX1 RNF20 AKIP1 GSTM4 ACTG1 TIMP3 MAGED1 RHOA DDX10 REXO2 MYL9 PRAG1 EVL CAVIN1 HR TK1 TRIM58 ANXA2 CD70 RRM2 KHDRBS1
LOXL1 HNRNPDL ARF1 CXXC5 PHLDA1 SLC2A1 TPI1 CXCL14 NDN C2CD2L TUBB6 CNN1 RNPS1 AP1M2 TGFB2 FTSJ1 GID8 SNAPC1 TMEM37 ARL6IP1 SMIM3 HNRNPA2B1 PLPP4 PGK1 CGB8
JPT2 TYMS ALOX5 SUMO2 TAGLN2 RNF187 HSPB1 EEF1A2 PTMA PLEKHG3 ITGAE MANEAL CPSF2 PPM1D WNT11 MN1

Link: https://pubchem.ncbi.nlm.nih.gov/compound/9845805
